# HMGA2 OE MOUSE GSE24071 CREEDSID GENE 2563 UP

Organism: Mus musculus (genes given as human orthologs)
Source: ChEA3 benchmark signatures
Content: genes that go up after a single transcription factor is knocked out, knocked down or overexpressed (GEO study)

Genes (234):
MIR302B, RUMY1, ATP6AP1L, TSPAN6, NR2C1, UTY, TMEM14C, HESX1, MTERF3, PDSS1, THAP6, S100Z, GNPNAT1, MYNN, SCIN, MIR32, PRG3, CCNQP1, KBTBD8, NR2F6, PLGRKT, DUS4L, PLAG1, MTHFD2L, TRIM23,
DDX3Y, SH2D1A, CALML4, TRIM13, DCAF10, MIR466, PPBP, MCM9, DENND4C, MCOLN2, LSM8, RWDD4, AKR1B10, STAM, TAF4B, GPX2, MED31, CHPT1, COMMD6, FKBP7, COX19, CENPO, OMD, GOT1, ENPP5,
LYPLA1, RRP8, H2BC8, ZNG1A, CFAP97, UCMA, WDR46, CCDC66, MED21, TMEM167A, PRG2, NKRF, XRCC2, GAL3ST4, GID4, SNX7, LTN1, RPP38, CST7, SLC10A1, TYW2, JTB, PTPN4, SLC35A3, LRRC1,
ENPP4, NDUFAF6, CENPP, PIGC, IER2, GSPT2, GTF3C3, PTGER3, RFPL3S, TYW3, B3GALT2, RHBG, ASPN, CENPW, NIPA2, ELMOD2, ALMS1, MYO9A, CTSO, ALG14, TJP1, TIPARP, DRC9, NBEAL1, KDM5D,
UXT, MRPL47, USP51, KCNA4, CCNC, SNORD68, VAMP7, DCUN1D1, KCTD18, WDR45B, TCEAL1, HTR2B, ARHGAP5, LZTFL1, MAPDA, UBE3D, MICU3, HCN2, SLC25A2, RWDD3, RGS1, MORC4, FANCB, CCDC122, CCL3,
MIR505, RNF2, ACSL3, GNPDA2, KBTBD3, CMTR2, SNORA20, ABCD2, NXT2, SNORD118, TIMCC, CENPQ, LIPT1, DUSP21, FSD1L, CEP112, PDE3B, KIFAP3, RMDN2, TBC1D12, CD226, ZDHHC17, GLA, SNORA62, CDKL5,
OGN, SNORD53, NARS2, COMMD10, EXO1, LMBRD2, EEF1AKMT2, PTCD2, KYAT3, NAA20, IFNK, ATP13A3, BPNT2, MMD, MBOAT2, MX2, NAE1, GBP2, MIR374B, UBE2J2, ANKRD13C, KANSL1L, NIT2, GCA, GTPBP10,
AAK1, SNORD35A, MBLAC2, GPRASP3, IL15, FAM228B, ENKUR, F2R, RAD9B, THUMPD2, GPR82, SLC25A21, GLMN, SLC35E3, NETO2, ZC3H12C, AP5M1, MIR15B, SLC25A19, IFT74, GCFC2, CCDC127, TACSTD2, CCDC158, LCMT2,
ATM, ZBTB41, SLCO4C1, CHML, JADE3, CYSLTR2, UBA6, ZHX3, ST6GALNAC3, UQCC3, RNU12, CEP70, SHQ1, TTC27, TM2D1, SNX16, QTMAN, GNA14, KIN, DCLK2, MRPS18B, NPAT, IL36R, QTRT2, LIG4,
CPA3, LYSMD3, MAOA, ITGB3BP, POFUT4, SCCPDH, CD69, ANKRD49, GSTA4
